BRD-K16533489_-666_MCF7_6.0_h_10.0_um
Homo sapiens, Harmonizome dataset LINCS L1000 CMAP Signatures of Differentially Expressed Genes for Small Molecules

Set type: small molecule perturbation
Association: gene-small molecule associations by differential expression of gene following small molecule perturbation
Measurement: gene expression by L1000 assay

Increased expression (67):
1060P11.3, ALDH1A1, ARHGEF2, ASNS, ATF3, ATF4, CCN1, CCNL1, CFD, DCN, DDIT4, DHRS2, DNAJC12, DUSP1, FN1, FOSB, GADD45B, GARS1, H1-0, H2AC6, H2BC5, H2BC8, HMOX1, IER3, IL1R1,
INSIG1, JUN, JUND, KLF4, KLF6, LDLR, LPIN1, MAFF, MFAP5, MGP, MT1E, MT1F, MT1G, MT1H, MT1HL1, MT1X, MT2A, MTUS1, MYC, NFIB, NFIL3, NFKBIA, NPY1R, NUPR1, PALLD,
PCK2, PELI1, PHGDH, PPP1R15A, RHOB, SCD, SERPINA3, SLC38A2, THBS2, TIPARP, TM4SF1, TRIB3, TSC22D3, VEGFA, WARS1, ZBTB18, ZFP36

Decreased expression (22):
AK1, ALOX5AP, B3GNT1, BCHE, BEX3, BLNK, CA2, CD9, CXCL13, DEGS1, EZR, FHOD3, IGHM, LBH, MEF2C, MYO6, NELL2, PCCB, PLBD1, SH3BGRL, TCL1A, UCHL1
